Betamethasone-79 mg/kg in Corn Oil-Rat-Bone marrow-5d
Rattus norvegicus, Enrichr library DrugMatrix

Set type: genes differentially expressed in rat or human cells and tissues after a compound
Resource: https://ntp.niehs.nih.gov/drugmatrix/

Up-regulated or higher (306):
A2m, Abtb1, Acaa2, Acyp1, Adrb2, Ahcy, Akr1c14, Alad, Alas2, Alox15, Alox5ap, Amfr, Anp32e, Anxa1, Apeh, Arf5, Asns, Atosb, Atp5mc1, Atp5mc3, Atp5mf, Atp5pb, Atp5po, Atp6ap2, Babam2,
Bcas2, Bckdk, Bcl2l13, Bnip3l, Bola3, Bpgm, Bsdc1, C17h6orf62-ps1, C1qa, C1qb, C1qc, C2, Ca2, Canx, Capg, Cast, Cav1, Cavin3, Cblb, Ccdc47, Ccl5, Cd36, Cd48, Cd63, Cdc25b,
Cdkn2c, Cdo1, Cdr2, Cenpt, Cept1, Cirsr, Clic2, Cmpk2, Col4a1, Copb2, Cox5a, Cox7b, Coxfa4l3, Creg1, Ctbp1, Ctla2a, Ctss, Ctsz, Cxcl12, Dapk1, Dek, Dgat2, Dhrs1, Dhrs11, Dlc1,
Dlgap5, Dnajc3, Dnase1l3, Dnmt1, Dohh, Dstn, Egln1, Ehd1, Ehd2, Eif2ak1, Eif2s2, Eif4ebp1, Eif5, Eif5b-ps1, Emb, Fabp4, Fam111a, Fam89b, Fcgrt, Fcna, Fech, Fen1, Fmo1, Fth1, G0s2,
Gadd45a, Gars1, Gbe1, Gclm, Gda, Ggh, Glod5, Glul, Gpnmb, Gpx3, Grn, Gss, Guk1, Gyg1, Gypc, H1f0, Hadhb, Hck, Hemgn, Hipk1, HIST1H4B, Hmbs, Hmox1, Hnrnpa1, Hrg,
Hspa5, Hspe1, Id1, Ifit1, Ifngr1, Ifrd2, Igfbp3, Ikzf5, Il18, Inhbe, Irf7, Isca1, Itm2c, Jam2, Kansl1l, Kel, Khk, Klf6, Klhl22, Pnp, Lamp1, Lamp2, Lars1, Lbr, Lcn2,
Ldha, Ldhal1, Lgals3, Lilrb4, LOC120101643, LOC120102456, LOC685883, Lrba, Lyve1, Mdh2, Memo1, Mgp, Mgst1, Micos10, Minpp1, Mkrn1, Mmp14, Mmp9, Mpp1, Mpst, Mrfap1, Mrto4, Mthfd2, Nbn, Ndufaf8,
Nedd4, Nedd4l, Nedd8, Nfe2, Nipsnap3a, Nkg7, Nnat, Notch2, Npy, Nxt1, Oas1k, Ola1, Orm1, P4hb, Pcna, Pcolce, Pdia4, Pgam1, Pgk1, Phb2, Phospho1, Pip4k2a, Pip5k1b, Pitpnb, Plcg1,
Plcl2, Plpp3, Plrg1, Pnpla2, Pole, Polr2f, Popdc2, Ppp1cb, Ppp1cc, Ppp1r18, Prdx2, Prelid1, Prf1, Prkar2a, Prps1, Psma5, Psma6, Psmb7, Psmc1, Psmd4, Psmd9, Pttg1ip, Rab11a, Rack1, Ralbp1,
Ran, Rb1, Rbm8a, Rec114, RGD1561181, RGD1564906, Rgr, Rheb, Rhoc, Rmnd5a, Rnf10, Rnf138, Rpl10a, Rpl29, Rpl32, Rps19, Rps6, Rps7-ps20, Rraga, Rsad2, S100a9, Sars1, Sdcbp, Selenop, Selenow,
Serp1, Shmt2, Slc25a21, Slc25a3, Slc38a2, Slc39a8, Slc3a2, Slc4a1, Slc7a5, Slc7a7, Slco2b1, Slpi, Smco4, Smox, Snx3, Sod2, Xdh, Sort1, Sptbn1, Sqor, Srd5a3, Srgn, Srm, Stat3, Stmp1,
Sulf2, Tacr1, Taldo1, Tcp1, Tfrc, Timm23, Timp4, Tk1, Tmed10, Tmed2, Tmem14c, Tmem97, Tmem9b, Tprg1l, Trak2, Tspan8, Tuba1b, Tubb5, Txn1, Tyrobp, Ucp2, Uqcrh, Urod, Use1, Uso1,
Vcam1, Vim, Wdr45, Xpo7, Yars1, Ybx1

Down-regulated or lower (294):
Acp5, Acta2, Adgre5, Adora3, Adprs, Akap17a, Akap8, Akr1a1, Anapc5, Ankrd10, Ap1s2, Arf4, Arhgap45, Arhgdib, Arhgef18, Arid1b, Arl5c, Arl8b, Arrb2, Atg12, Atg16l1, Atp6v0b, B3GNT1, Baz1b, Blk,
Bloc1s2, Bst1, Btf3, Btg2, Calm3, Carhsp1, Casp2, Cavin2, Cbln2, Ccl6, Ccni, Cd37, Cd53, Cd74, Cdc45, Cdh1, Cdip1, Cdipt, Cdk1, Cdv3l1, Cep85, Cert1, Cfl1, Chchd3, Chd3,
Chek1, Cib1, Cic, Clk4, Cln6, Cmtm7, Cndp1, Cnn2, Cnot8, Cnp, Col1a1, Commd8, Cops4, Cotl1, Cox7a2l, Csrp1, Cstb, Cxxc5, Cyb561a3, Dalrd3, Dazap1, Ddx54, Dennd4b, Dennd6a, Diaph1,
Dnajc9, Dpp4, Dync1i2, Dynll1, Ebf1, Eef1b2, Eif2s3, Eif3h, Erp29, F5, Fam120a, Fancd2, Fbh1, Fbl, Fbxo11, Fbxo9, Fcmr, Fermt3, Fgl2, Flna, Fmnl1, Fmnl3, Fundc1, Git2, Glcci1,
Gle1, Gmfg, Gnb1, Gp5, Gpsm3, Gripap1, Grk2, Gstp1, Haus4, Hbs1l, Hdac1, HIAT1, Hip1r, Hmga2, Hmgb1, Hmgb2, Hmgn1, Hmgn3, Hnrnpk, Hnrnpm, Hp, Hprt1, Hspa8, Ibsp, Igfbp5,
Il2rg, Ints13, Jchain, Kansl2, Kcna2, Kcnn4, Kif15, Kifc1, Kmt2b, Kmt5c, Lamtor2, Laptm4b, Lig1, Lig4, Limd2, Lmo4, LOC366772, LOC685548, Lrg1, Lsm14a, Lsm5, Lsp1, Luc7l2, Lyl1, Lypla2,
Marf1, Mif, Mpnd, Mrps33, Msl2, Msl3, Msrb1, Mta2, Mvd, Myadm, Mybl2, Nap1l4, Ncln, Ndufa3, Ndufa5, Nid2, Nme1, Nop53, Nsun2, Nudt16l1, Pabir1, Pacc1, Pan3, Pcbp1, Phf2,
Pik3cd, Pitpnm1, Pkib, Plac8, Pmvk, Polr2g, Pop7, Ppp2r5c, Prg2, Prkd2, Prpf38b, Prpf39, Prph, Prpsap2, Psma4, Psmb3, Psmd13, Psme2, Ptp4a3, Ptpn11, Ptpn18, Ptpn6, Pts, Pum2, Pus1,
Rab4b, Racgap1, Ralgps2, Raly, Rasa3, Rassf5, Rbm10, Rbm22, Rbm39, Rbpms2, Rere, Rfc1, RGD1563521, Rnaset2, Rnps1, Rpl12, Rpl21, Rpl23, Rpl39, Rps10, Rps11, Rps17, Rps20, Rps3a, Rps8,
Rpsa, Rrm1, Rsrc2, RT1-Da, RT1-DMb, S100a4, Selenof, Septin1, Serbp1, Serf2, Sert1, Sf3b2, Sit1, Skap2, Slc30a9, Smad5, Smap2, Smarcc1, Snrpb, Son, Sparc, Spc24, St3gal6, Stap1, Stat2,
Stk38, Stmn1, Sub1, Syk, Syvn1, Tagln2, Tardbp, Tbca, Tes, Tln1, Tlnrd1, Tmem131l, Tmem50a, Tmpo, Tnc, Top1, Tpcn1, Tpm2, Tpm4, Tpt1, Trappc1, Trappc2, Tsc22d4, Uba2, Ube2g2,
Ubl3, Uhrf2, Unc93b1, Usp33, Usp7, Vdac2, Vdac3, Vps72, Vwf, Wbp2, Wdr1, Wdr83os, Xpo1, Ybx3, Yju2b, Zfand6, Zfp219, Zmat2, Zup1
